TMEM50A
Homo sapiens, CM4AI KOLF21J CRISPRi Gene Perturbation Atlas, Harmonizome

Up-regulated genes (212):
AADACL4 CCL27 RAF1 MSANTD5 DCAF16 TEX48 TUBAL3 HRG POTEE LCNL1 RAPSN FGF6 OTOR CCDC42 NES SYNGR4 AQP1 LRRN3 TPH1 CLIP4 TTLL8 ENTPD3 SLC10A6 LOC107986837 RBMXL2
LYPD8 TBCEL IL1R2 PCDHA8 CYTL1 MAP4K1 DENND4C MED18 PAGE2B FAR2 DNAH8 PRR18 CENPU SLC6A7 CCDC9B MBL2 NPIPB13 MYCBP2 SFMBT1 ROPN1L PNOC ANGPTL3 SCNN1G CHRNA1 ATP2B3
PSMB7 MYO1G MLN FCAR IL10RA UTS2R PATE1 MINDY1 DYNC2I1 SEC14L5 CTSS SOST C20orf202 CYP4F22 ODF1 DUOX2 FBXO16 H3-7 NPR3 DLX1 PCDHGA3 DCK RPE65 GGT5 OR4D2
ZBTB33 SLC5A8 ACE2 IQCF2 KNG1 NACAD DGKA SPRYD7 CLEC4C PPP1R37 AMPD1 PCDHGA2 FGFBP1 SLC36A3 CDHR5 THNSL2 TGM7 PSRC1 CHIA TCF7 SERPINE3 CEBPE KLF17 TMEM244 COL6A5
OR2D3 KCTD6 RNASE6 DMPK GBP3 ODAPH PDF SST DELE1 LCN12 TGM5 PLPP4 GJC2 CGB2 TBC1D10C STX4 TMED10 RGS4 KLHL42 TMEM132D PPBP BTNL3 NUTM2F CAPN14 DNAI2
PABIR1 WDTC1 SLC44A3 DIPK2A SIGLEC7 HTRA4 NPAP1 C11orf52 DLK2 HACD1 FLNA CYP4A22 DYNLT2B GLYATL1B ATG2B KCNK16 NRXN3 PPIG KCNA7 PROB1 OR52P1 SBSN SLC27A6 ALAS2 C8A
DNAAF1 MYL10 LRRC15 SYNRG C3orf22 CARD18 SLC25A44 WDR19 SP7 SAMD11 OR52N1 OR1C1 TGM4 NLRP9 HAS1 TF BRF2 INAFM1 RFX6 GPR179 MAB21L3 OR11H4 ROM1 GP1BB PRODH2
GOLGA6B SAP30 FAM184A BTNL9 GIMAP2 CCR8 LY6K IFTAP HMX1 HSFX3 HNRNPC BPIFB1 FAM240A EPHX4 ZNF683 PMP22 TMEM176A EXOC7 TMIGD2 HAL RAB15 FMOD TRIM67 PPEF2 CCR4
IGFBP6 VSIG1 GJD2 SLC30A2 PRSS21 GYG2 LIPJ ZNF286A TAS2R40 RGPD3 AMHR2 POU4F1
